# LJP006 HME1 3H-QL-XII-47-10

Organism: Homo sapiens
Source: Enrichr library LINCS L1000 Chem Pert
Set type: genes differentially expressed after treatment with a drug or compound
Resource: https://clue.io/

Up-regulated or higher (80):
ADA, ATF3, BCAT1, BHLHE40, BTG2, C1R, C7, CCNL1, CDH17, CDKN1A, CHI3L1, CHL1, CLDN10, COL14A1, CYP1A1, DDIT3, DDR2, DEFA5, DEFA6, DNAJA1, DNAJB1, DUSP1, DUSP2, EGR1, EGR3,
FABP1, FBLN1, FOS, FOSB, FOXF1, GADD45B, GDF15, GEM, H2AC6, H2BC12, H2BC12L, H2BC21, H2BC8, HES1, HMGCS1, HMOX1, HSPA1A, HSPA6, HSPA8, HSPH1, ID3, IER2, IER5, IFRD1, INSIG1,
JMJD6, JUNB, KHDC4, KLF2, LYPD1, MAFF, MCL1, MECOM, NIBAN1, NR4A1, NR4A2, OGT, PLA2G2A, PPP1R15A, REG1A, RGS1, RGS2, RNMT, RSRP1, SIK1, SOX9, SPON1, SRSF7, TIPARP, TMEM63A,
TOB1, TRA2A, TSC22D3, WSB1, ZFP36

Down-regulated or lower (90):
- ADIRF (adipogenesis regulatory factor)
- AKR1C2 (aldo-keto reductase family 1 member C2)
- ALOX5AP (arachidonate 5-lipoxygenase activating protein)
- AMIGO2 (adhesion molecule with Ig like domain 2)
- ASPN (asporin)
- AZU1 (azurocidin 1)
- BEX1 (brain expressed X-linked 1)
- CAV2 (caveolin 2)
- CBR3 (carbonyl reductase 3)
- CCND1 (cyclin D1)
- CD24 (CD24 molecule)
- CD40 (CD40 molecule)
- CEP15 (centrosomal protein 15)
- CES1 (carboxylesterase 1)
- CFB (complement factor B)
- CHGB (chromogranin B)
- CKAP4 (cytoskeleton associated protein 4)
- COL4A5 (collagen type IV alpha 5 chain)
- CPM (carboxypeptidase M)
- CRIP1 (cysteine rich protein 1)
- CSTA (cystatin A)
- CTSG (cathepsin G)
- CTSH (cathepsin H)
- CXCL6 (C-X-C motif chemokine ligand 6)
- DNAJC12 (DnaJ heat shock protein family (Hsp40) member C12)
- DPYSL2 (dihydropyrimidinase like 2)
- ENPP1 (ectonucleotide pyrophosphatase/phosphodiesterase 1)
- ENPP4 (ectonucleotide pyrophosphatase/phosphodiesterase 4)
- FKBP1B (FKBP prolyl isomerase 1B)
- GNAS (GNAS complex locus)
- HHEX (hematopoietically expressed homeobox)
- HMGA2 (high mobility group AT-hook 2)
- HOXC10 (homeobox C10)
- ICAM1 (intercellular adhesion molecule 1)
- IGFBP3 (insulin like growth factor binding protein 3)
- IGHM (immunoglobulin heavy constant mu)
- INHBA (inhibin subunit beta A)
- JAG1 (jagged canonical Notch ligand 1)
- KCNS3 (potassium voltage-gated channel modifier subfamily S member 3)
- KRT18 (keratin 18)
- KRT19 (keratin 19)
- KRT7 (keratin 7)
- KRT8 (keratin 8)
- LPCAT1 (lysophosphatidylcholine acyltransferase 1)
- LTF (lactotransferrin)
- LUM (lumican)
- MALL (mal, T cell differentiation protein like)
- MAP7 (microtubule associated protein 7)
- MFAP5 (microfibril associated protein 5)
- MICAL2 (microtubule associated monooxygenase, calponin and LIM domain containing 2)
- MS4A3 (membrane spanning 4-domains A3)
- MSMB (microseminoprotein beta)
- MUC1 (mucin 1, cell surface associated)
- NEFH (neurofilament heavy chain)
- PALLD (palladin, cytoskeletal associated protein)
- PBX3 (PBX homeobox 3)
- PDE8B (phosphodiesterase 8B)
- PIP (prolactin induced protein)
- PLAAT3 (phospholipase A and acyltransferase 3)
- PLEKHF2 (pleckstrin homology and FYVE domain containing 2)
- PNPLA4 (patatin like domain 4, phospholipase and triacylglycerol lipase)
- POSTN (periostin)
- QPCT (glutaminyl-peptide cyclotransferase)
- RAB38 (RAB38, member RAS oncogene family)
- RAB4A (RAB4A, member RAS oncogene family)
- RELB (RELB proto-oncogene, NF-kB subunit)
- RNASE2 (ribonuclease A family member 2)
- RNASE3 (ribonuclease A family member 3)
- S100A7 (S100 calcium binding protein A7)
- S100A8 (S100 calcium binding protein A8)
- SCGB2A2 (secretoglobin family 2A member 2)
- SH3BP4 (SH3 domain binding protein 4)
- SLC16A1 (solute carrier family 16 member 1)
- SLC16A3 (solute carrier family 16 member 3)
- SLC39A6 (solute carrier family 39 member 6)
- SLC7A1 (solute carrier family 7 member 1)
- SNAP25 (synaptosome associated protein 25)
- SOX4 (SRY-box transcription factor 4)
- SPINT2 (serine peptidase inhibitor, Kunitz type 2)
- STEAP1 (STEAP family member 1)
- SYT1 (synaptotagmin 1)
- TACSTD2 (tumor associated calcium signal transducer 2)
- TBC1D9 (TBC1 domain family member 9)
- TFF1 (trefoil factor 1)
- THBS2 (thrombospondin 2)
- TLR4 (toll like receptor 4)
- TMEM45A (transmembrane protein 45A)
- TUBB6 (tubulin beta 6 class V)
- UGDH (UDP-glucose 6-dehydrogenase)
- VCAN (versican)
